GSE179974 3 V 5 CARBOPLATIN MOUSE
Mus musculus, Enrichr library RummaGEO DrugPerturbations 2025

Study: GSE179974
Set type: genes differentially expressed after treatment with a drug or compound
Resource: https://rummageo.com/

Up-regulated or higher (833):
Tapt1, Agfg1, Relt, Src, Hnrnpd, Plek, Rab11fip1, Gys1, Tigar, Psmd14, E2f1, Tlr2, Terb1, Slx4ip, Dclk1, Acp5, Nup54, Kctd3, Psma1, Csf3r, Acsl4, Arap1, Ak4, Mphosph6, Aldoc,
Jak2, Kpnb1, Cln5, Srp9, Galr2, Cfap45, Pnkp, Psen1, Bst1, Zdhhc6, Plpp5, Zbtb21, Spats2, Zfp462, Nab1, Ppp1r3b, Hivep2, Ccl5, Surf4, Slc30a9, Nadk, Adora2a, Nectin2, Slc11a1, Abtb2,
Alkbh5, Jag1, Slc25a5, Nfil3, Dock7, Sar1a, Pdia6, Layn, Fbxo38, Cdc42se1, Acsl1, Pgam1, Ifnar1, Kdm6b, Castor2, Lcp2, Adgre1, Adgb, Nrg4, Tmem39a, Creb5, Ttc39b, Pex5, Hk2, Myl4,
Atg5, Mreg, Ifngr2, Ass1, ZNF558, Tank, Gipr, Lrmda, Gck, Sar1b, Atrnl1, Bcl3, Aebp1, Rnd3, Ak2, Rab33a, Cd164, Spidr, Camkk1, Snx18, Abhd17c, Tsnax, Sh2b2, Hibadh, Slc39a4,
F7, Golt1b, Eif4g1, Timm8b, Ell2, Plekhg1, Mboat7, Ankrd24, Nup93, Vasp, Cdv3, Saa4, Klf7, Arf1, Dph6, Acta2, Adam9, Copa, Nufip1, Piwil2, Clec4e, Mims1, Psma5, Mtmr7, Tgm1,
Stard6, Lrrc66, P4ha1, Sec24d, Rbpms, Stx11, Mocs2, Kdelr2, Rab12, Gpr84, Cfp, Traf3, Rabgef1, Tjp1, Msr1, Pdxdc1, Sltm, Slc22a4, Acvr1b, Daam2, FCGR1A, Ywhae, Msl1, Hmox1, Calm1,
Susd6, Zfp503, Fbxo22, Slc25a12, Smg7, Ralb, Pik3r6, Slc15a3, Stk40, Smap1, Arpin, Atp5mc3, Chpf, Med23, Egln3, Cox5a, Lpcat2, Wnk2, Srfbp1, Ubp1, Hdgfl3, Kdm4b, Ttc13, Rundc1, Rrs1,
Ifnar2, Snapc1, Akirin1, Rlf, Pex11a, Fgr, Manf, Pex19, Gp6, Rasa2, Rbm28, Gpr18, Def8, Acp2, Cops5, Mllt6, Ampd3, Cysltr1, Ubac2, Ptpre, Ttc39c, Mgarp, Rhbdd1, Atg4a, Slc2a1,
Uso1, Alas1, Rnf14, Ppp1r15b, Dnajc1, Sdad1, Dnajc16, Ptger2, Rybp, Map3k6, Cebpb, Lrrc63, Wbp1l, Slc35b1, B3gat2, Radx, Kremen1, Slc11a2, Rad23b, Fpr2, Has1, Ywhag, Snd1, Mmp19, Higd1a,
Psen2, Jdp2, Fam162a, Ovol2, Ift88, Cfb, Adm, Snupn, Slc16a1, Slc31a1, Emilin2, Klhdc10, Tnfaip3, Agpat4, Epm2a, Psme3, Cct6a, Zc3h12d, P2ry2, Msn, Sra1, Itgb8, Snx10, Map4k4, Polr1g,
Stk17b, Mtf1, Tpm4, Rcn2, Tmem165, Hsp90ab1, Sirt6, Itga1, Slc7a2, Myd88, Aoah, Ccdc88b, Rpn1, Cpd, Hsd17b12, Rrbp1, Ptges, Hsp90b1, Hdlbp, Mtus1, Tiparp, Rgs11, Nfx1, Icmt, Ciart,
Lrrc25, Spaca6, Upk3b, Dcn, Txnrd1, Ric1, Sbno2, P4hb, Sipa1l1, Psmc6, Jarid2, Slc7a8, Srp72, Ccz1, Pnrc1, Tor1b, Itgb2, Leng9, Cinp, Ppme1, Hck, Atp6v1e1, Tmed10, M6pr, Nfkb2,
Eprs1, Pmpca, Ttc19, Vma22, Cemip2, Amhr2, Acvrl1, Sdhd, Slc39a14, Galk1, Etv1, Alg11, Gsap, Me2, Kmt5a, Pgm1, Morf4l2, Eloc, Sgms2, Glrx, Sec61a1, Irak3, Sav1, Ugcg, Ube2z,
Vcam1, Tulp4, Ctsc, Lrrc59, Igf2r, Zfp609, Ldha, Ift57, Ube2f, Fth1, Sh3bgrl2, Robo2, Ehd1, Cebpd, Nln, Calu, Pde4b, Tnip3, Fabp5, Tmem119, Zeb1, Igsf6, Ap3m1, Alg5, Mcemp1,
Radil, N4bp1, Grhpr, Erich2, Birc2, Tmem185b, Ms4a8a, Slamf6, Ywhaz, Larp1, Cd52, Cish, Ikbkg, Fastkd1, Ralgps1, Ndufc2, Phospho1, Hsd17b10, Stk32b, Cmklr1, Ifrd1, Tnfrsf1b, Foxk2, Cxcl16, Lox,
Mbd2, Inpp5b, Agl, Sec23b, Tor1a, Tfg, Cflar, Rnf130, Papss2, Sdc4, Junb, Ptpn11, Samd1, Cnot7, Prxl2b, Klhl2, Tpi1, Bnip3l, B2m, Vapa, Cyfip1, Pde8a, Stat3, Nus1, Slc40a1,
Lpar1, Isca1, Tnip1, Rab32, Apba3, Psmd11, Rcor2, Maff, Zfand3, Lcn2, Agpat5, Impdh1, Alg9, Stc2, Ccnl2, Spred2, Ndufb1, Bcap31, Psmd10, Ccr1, Psma7, Rrn3, Cd1d1, Relb, Zfp263,
Gcnt2, Mgat4a, Olah, Tnfaip8, Gorasp2, Clec4d, Pdk1, Wwox, Gnb1, Pgrmc2, Il1rn, Nol11, Hcls1, Smurf1, Mafg, Eed, Copg1, Dusp1, Zswim4, Nlrp3, Tmem258, Il1r1, Gtpbp4, Rnf19b, Ccnd3,
Pstpip1, Pim1, Ppp2ca, Elk3, Tgif1, Ltb4r1, Supt6, Cryzl1, Ugdh, Rilpl2, Ap5b1, Samd4b, Nod2, Xkr8, Ltv1, Marchf1, Fancf, Psma2, Nampt, Rab11a, Rbpj, Utp18, Cacna1d, Slc41a2, Ppig,
Dhx38, Atp6v1g3, Trpm2, Nab2, Zdhhc18, Glyr1, App, Hp, Rasgrp1, Dst, Nfkbie, Tmem170b, Pf4, Vmp1, Zbtb3, Gsr, Cd302, Pofut2, P4ha2, Pno1, Tmed9, F13a1, Ube2j1, Rap1gds1, Ccdc25,
Pigk, Cybb, Tlr6, Jmjd6, Pitpnb, Syn1, Errfi1, Nfe2l1, Slc30a7, Foxp4, Psma6, Phyh, Ly75, Ier3ip1, Adam17, Klf5, Twist1, Msrb1, Ier3, Ilrun, Plekhm3, Pygl, Spred3, Ano6, Fpr1,
Nxf1, Rnf181, Plekha3, Csf2rb, Setbp1, Atg16l1, Tnfrsf1a, Dtx2, Strap, Tma16, Tor4a, Cripto, Acod1, Atp2a2, Mkks, Scamp1, Fbxl5, Sdhaf2, Spsb4, Socs3, Stimate, Antxr1, Tspo, Ctsh, Brpf1,
Ankrd50, Bcar1, Atp11a, Runx3, Rnf149, Hif1a, Tbc1d9, Pcnx1, Il2rg, Psma3, Tmem132a, Or10w1, Ext1, Pfkl, Pdia3, Stard5, Dcun1d3, Tm2d2, TP53TG5, Zbtb18, Dpy19l3, Plk3, Vcan, Med21, Orai2,
Ppp1r12b, Pde7b, Mcoln2, Flrt3, Arih2, Rarres1, Slc30a6, Smpdl3b, Aldh1l2, Sccpdh, Arl5c, Slc25a37, Clptm1l, Cpne2, Mettl6, Prdx5, Lamc1, Exoc1, Pik3cb, Lpp, Ywhab, Lmo4, Gosr2, Il4ra, Bag5,
Thbs1, Spcs2, Diras2, Calr, Ganab, Mcfd2, Cd274, Cct8, Fam114a1, Inpp4b, Ist1, Ceacam18, Sec16a, Vdac1, Appl2, Zdhhc24, Sde2, Gjc3, C1rl, Cpne1, Filip1l, Clybl, Ptgir, Fas, Prkab2,
Ust, Gpat3, Idh3a, Syk, Abcc1, Sptlc2, Adam28, Eif4e, Trappc5, Cd38, Msantd3, Ap3s1, Gch1, Tmem248, Hbs1l, Htr1b, Eif4ebp1, Ikbke, Olr1, Plcb1, Bsg, Adora2b, Csrnp1, Mmp14, Timm17a,
Mthfd1l, OR7C2, Nfkbiz, Ero1a, Mcl1, Ggh, Mocs1, Pla2g7, Plpp1, Nfkbia, Itgam, Brwd1, Eif2s2, Commd10, Cdc42ep2, Pla2g12a, Tspan3, Itsn1, Eea1, Jun, Dlst, Cd200r1, Dhrs1, Abcc5, Gbe1,
Stard7, Or4e2, Reep5, Pla1a, Zdhhc5, Pgk1, Slc37a4, Ly96, Zc3h12a, St3gal1, Stt3a, Batf, Mix23, Vti1b, Ubxn8, Mmadhc, Tmed2, Hyou1, Rap2c, Camta2, Psmb5, Icam1, Arhgdib, Srpra, Fbxl14,
Pim3, Map2k1, Cryz, Pitpna, Cybc1, Ube2j2, Dusp16, Pid1, Adgrf1, Abcc4, Gja1, Trib1, Dnajc25, Ufm1, Slc49a3, Aldoa, Tnfsf9, Tarm1, Vrk3, Slc48a1, Ggta1, Scarf1, Prelid3b, Slc31a2, Pcid2,
Dnajb11, Ccdc125, Arl1, Agtrap, Ptpn9, Sox5, Egln1, Il23r, Xpnpep1, Twf1, Smg8, Prkrip1, Nrp2, Bnip3, Ggnbp2, Eaf1, Atp1a1, Set, Fabp7, Tmem63a, Gpr107, Ube2n, Txndc11, Gapdh, Rbfox2,
Celsr3, Pkm, Nxn, Ap2b1, Smu1, Metap1, Mrpl52, Hk1, Fmnl2, Rnd1, Rab20, Etv6, Wtap, Tnf, Ca13, Riok3, Tmbim4, Hax1, Derl2, Snrnp35, Mtnr1b, Pdia4, Nploc4, Matcap1, Prelid2,
Mif, Mefv, Agrn, Trappc4, Dnajc21, Phrf1, Abhd11, Creg2, Emc7, Atg9a, Psmd6, Fzd1, Tnnc1, Pgm3, Chid1, Marcksl1, Stx12, Nap1l4, Pfkfb3, Pigq, Snx6, Hspa9, Rasip1, Gpr35, Ets2,
Sdc1, Hsd11b1, Gpr180, Entpd7, F10, Slc16a3, Tmem131, Fosl2, Pkn1, Tcf25, Tdg, Gpd2, Ppp1r3c, Nodal, Slc35a2, Ncf4, Spire1, Dram1, Pilra, Sqor, Raf1, Chrna9, Dnajc5, Arg2, Pld1,
Vdac3, Atf5, Lrp10, Mthfd2l, Sod2, Rhbdf2, Dmxl2, Gpr55

Down-regulated or lower (784):
2900026A02Rik, 6430548M08Rik, Aagab, Abcb1b, Abcc2, Abcg1, Abhd12, Acat1, Adam33, Adamts10, Adi1, Adipoq, Adrb1, Adrb2, Agap2, Ajm1, Aknad1, Akr1b1, Alcam, Aldh2, Aldh9a1, Alms1, Anapc15, Ang, Ank,
Ankrd35, Anln, Anxa1, Apbb1ip, Arap2, Arap3, Arhgap15, Arhgap17, Arhgap18, Arhgap22, Arhgap45, Arhgap9, Arhgef39, Arhgef7, Arl11, Arl6ip1, Arl6ip5, Armc2, Arsb, Asb10, Aspm, Atosa, Atp2b4, Atp5if1, Atp6v0a1,
Atp6v0d2, Atraid, Aurka, Axl, B3gnt6, Bahcc1, Bbc3, Bcar3, Bcl11a, Bcl9l, Bco2, Bex3, Bhlhe41, Birc5, Blmh, Blnk, Bola1, Borcs6, Bphl, Brca2, Bub1b, C2cd5, C5ar2, Cacna1a, Cadm1,
Calcoco1, Calhm2, Calm2, Camk1, Camk2b, Camkmt, Capn2, Capn5, Card11, Cbfa2t3, Cblb, Cbx6, Cbx8, Ccdc163, Ccdc18, Ccdc34, Ccdc77, Ccm2, Ccna2, Ccnb1, Ccnb2, Cd109, Cd180, Cd28, Cd300a,
Cd300lb, Cd300lg, Cd34, Cd5l, Cd83, Cdan1, Cdc20, Cdc25b, Cdc25c, Cdc42ep3, Cdca2, Cdca3, Cdca8, Cdk1, Cdkn1c, Cdkn3, Cenpa, Cenpe, Cenpf, Cenph, Cenpi, Cenpk, Cenpn, Cenpp, Cenpq,
Cep112, Cep128, Cep131, Cep55, Cep57l1, Cep85, Cep89, Cerk, Cerkl, Chd5, Chn2, Cibar1, Cimap1c, Cip2a, Cited2, Ckap2, Ckap2l, Ckb, Cks1b, Cks2, Clec12a, Clec1a, Clic4, Clip2, Cmbl,
Cmtm1, Cnbd2, Cntrob, Cobll1, Col15a1, Col4a5, Col4a6, Colec12, Comt, Coro1a, Coro2a, Cpe, Cpeb3, Cped1, Crip1, Csrp1, Cst6, Ctns, Ctsf, Cx3cl1, Cx3cr1, Cxcr3, Cxcr4, Cyb561a3, Cyb5r1,
Cyp19a1, Cyp27a1, Cyp2s1, D2hgdh, Dact3, Daglb, Dars2, Dbf4, Dbp, Dchs1, Ddah2, Ddb2, Ddx11, Decr1, Depdc1a, Depdc1b, Depdc7, Dgkd, Dguok, Cit, Dhrs3, Dhx37, Diaph3, Dlg3, Dlgap5,
Dmac2, Dna2, Dnajb14, Dnajc9, Dnase2a, Dnmt3a, Dtd1, Dusp22, Dvl2, Dynll2, Dyrk1b, E2f2, Rho, Ect2, Eef1b2, Eef2, Eeig1, Eepd1, Efr3b, Egr2, Ehd4, Ehf, Eif3f, Eif3h, Eif4ebp2,
Elapor2, Eml3, Enc1, Endod1, Engase, Enthd1, Epb41l1, Ephb6, Ephx1, Ercc6l, Erg, Erich1, Espl1, Evi2b, Eya1, Eya2, Eya4, Ezh2, Fads1, Fah, Fam117a, Fam53b, Fancm, Fbln5, Fbxl8,
Fbxo8, Fcho1, Fcrl2, Fgf13, Fkbp1b, Flt1, Fmnl1, Foxb2, Fundc2, Fyn, Gabarapl1, Galnt10, Galnt12, Galnt15, Galnt9, Ganc, Gas6, Gatm, Gen1, Gfap, Ggact, Gle1, Glipr1, Glud1, Gna12,
Gna15, Gnpda1, Gnptg, Gp1ba, Gpank1, Gpd1l, Gpnmb, Gpr137b, Gpr155, Gpr160, Gpr176, Gpr183, Gpr19, Gpr62, Grap2, Gsn, Gsto1, Gtpbp2, Gyg1, H2ac4, H2az1, H2az2, H3c13, Haao, Haus3,
Haus6, Haus8, Hexa, Hexb, Hhex, Hip1, Hmga2, Hmgn1, Hmmr, Hpf1, Hpgds, Hprt1, Hyls1, Icosl, Idh3g, Ier5, Ier5l, Iffo1, Ift172, Igbp1, Igf1, Igfbp4, Il12rb2, Ilf3, Ints6l,
Iqsec2, Irag2, Irf2bp1, Irf4, Irf5, Itga6, Itgb3, Itgb3bp, Itgb5, Jag2, Jup, Kcne3, Kcnk12, Kdsr, Khk, KIAA0040, KIAA0408, KIAA0930, KIAA1217, Kif11, Kif14, Kif18a, Kif19a, Kif20a, Kif20b, Mpp1,
Kif22, Kif23, Kif26b, Kif2c, KIF4A, Kif5c, Kifc2, Kitl, Klhl23, Klhl25, Klhl6, Kmo, Knl1, Knstrn, Kpna2, L1cam, Lancl2, Laptm4b, Laptm5, Larp7, Lbr, Letmd1, Lhpp, Lin9, Lipa,
Lix1, Lmnb1, Lmo2, Lpar5, Lpin1, Lpl, Lratd2, Lrfn4, Lrp5, Lrrc17, Lrrc20, Lrrc39, Lsp1, Ltc4s, Ltf, Lyl1, Lzts2, Macrod1, Mad2l1, Madd, Maged2, Mamdc2, Mamld1, Man1c1, Man2b1,
Map2, Map3k11, Map3k9, Map4k1, Map4k3, Mapre2, Matk, Mbnl3, Mbtps1, Mdh1, Metap1d, Mettl13, Mex3b, Mfge8, Mfng, Mfsd11, Mfsd12, Mgst3, Mical1, Mid1ip1, Mink1, Mis18a, Mis18bp1, Mki67, Mlh1,
Mns1, Mocos, Mphosph9, Mpp2, Mppe1, Mprip, Msh2, Msra, Mthfs, Mtrfr, Mtss1, Mxd4, Myadml2, Mybpc1, Myh10, Mylip, Myo1e, Myo1f, N4bp2l1, N4bp3, Nap1l1, Natd1, Nav2, Ncapd2, Ncapg,
Ncaph, Nck2, Ndc80, Nde1, Nedd4l, Neil2, Nek2, Nemp2, Neurl1b, Nf2, Nhsl3, Nipal3, Nlrc3, Nlrp10, Nme3, Nnt, Nono, Nop53, Nostrin, Npas4, Npb, Npm3, Nptn, Nptxr, Nr1d2,
Nr4a1, Nrcam, Nrg2, Nrgn, Nsl1, Ntn4, Nudt13, Nuf2, Numa1, Nup35, Nusap1, Oard1, Ocel1, Olfml3, Ooep, Or5a1, Orai3, Osbpl10, Osgep, Otud1, Otulin, Otulinl, Oxct1, Pacrg, Pacs2,
Padi2, Pakap, Pald1, Paqr4, Paqr7, Parp1, Parp2, Parpbp, Patl2, Patz1, Pbk, Pbx3, Pck2, Pcnt, Pcp4l1, Pcyt1a, Pcyt1b, Pdcd2, Pdcd4, Pde6b, Pde7a, Pdgfb, Pdgfc, Pdlim2, Pdxk,
Pdzk1ip1, Pepd, Per3, Pgm5, Phka2, Pif1, Pik3ip1, Pink1, Pip4k2a, Pkib, Pla2g15, Plb1, Plekhh2, Plekhm1, Plekho2, Plk1, Plk4, Plppr3, Plscr4, Plxdc1, Plxna2, Plxnc1, Pnpla2, Pnpla7, Poc1b,
Polq, Pomt1, Pparg, Ppfia4, Ppic, Ppm1j, Ppp1r9b, Ppp4r4, Prc1, Prkch, Prnp, Proser3, Prph, Prpsap2, Prr11, Psd3, Psrc1, Ptgs1, Ptms, Ptpn22, Ptpra, Ptpro, Tns1, Pygb, Rab11fip3,
Rab40b, Rab40c, Racgap1, Rad51b, Ramp1, Rasa3, Rasal1, Rasd2, Rasgef1a, Rasgef1b, Rasgrp3, Rbfa, Rcbtb1, Rcn3, Rdm1, Rell1, Reps2, Rfc4, Rgs10, Rgs12, Rgs18, Rgs2, Rhoj, Rin3, Rmdn1,
Rnase4, Rnase6, Rnf144b, Rnf167, Rnf180, Rogdi, Rpl12, Rpl3, Rpl32, Rpl6, Rpl7a, Rps4x, Rragd, Rtkn2, Rtn4, Rtn4rl1, Rttn, Rubcn, Rubcnl, S1pr2, Samd4, Sardh, Scap, Scarb1, Scmh1,
Scn3b, Selenoh, Septin6, Serpinf1, Sesn1, Sf3b2, Sfpq, Sgcb, Sgo1, SGO2, Sh2d3c, Sh3pxd2a, Shcbp1, Shisa9, Shisal2a, Shroom1, Sirt2, Ska2, Ska3, Slc15a4, Slc24a5, Slc25a13, Slc26a1, Slc26a11, Slc2a3,
Slc35b2, Slc35f5, Slc36a2, Slc37a1, Slc37a2, Slc46a3, Slc6a17, Slc7a13, Slc8a2, Smagp, Smc1a, Smc4, Smim24, Smpd3, Smyd3, Snn, Snrnp25, Socs6, Sod1, Sorbs3, Sord, Spag5, Spata2l, Spc25, Specc1,
Srpk3, Ssbp3, Ssc4d, St6gal1, St8sia6, Stard8, Stard9, Steap3, Sting1, Stkld1, Stmn1, Stmp1, Sulf2, Sun2, Susd3, Syne1, Syne2, Syne3, Syngr1, Syp, Tacc3, Tada3, Tagap, Tal1, Tceal9,
Tdp2, Tecpr1, Tef, Tektip1, Terf1, Tfdp2, Tfeb, Tgfb1i1, Thsd1, Timp2, Tmem141, Tmem144, Tmem209, Tmem218, Tmem252, Tmem271rt, Tmem94, Tmod4, Tmtc4, Tnfrsf11a, Tnfsf18, Top2a, Tox2, Tpbgl, Tpcn1,
Tpgs2, Tprg1l, Tprn, Tpx2, Traf3ip3, Trappc12, Trem2, Trim16, Trim37, Trim59, Troap, Trpc4, Tsc22d1, Tspan13, Tspan32, Ttk, Ttc38, Ttc7, Ttf2, Ttyh2, Txnrd2, Ube2c, Ube2t, Ubl7, Ucn,
Ucp2, Ulbp1, Unc13b, Ung, Usp2, Vash2, Vegfb, Vrk1, Vwf, Wdpcp, Wdr11, Wdr6, Wdr62, Wnt5a, Xylt1, Ydjc, Yipf7, Ywhah, Zbtb16, Zc3h4, Zfp367, Zfp385a, Zfp422, Zfp524, Zfp622,
Zfp647, Zfp704, Zic5, Zmym1, Zmym3, ZNF184, ZNF646, ZNF782
